Organism: Mus musculus (genes given as human orthologs)
Source: ChEA3 benchmark signatures
Content: genes that go up after a single transcription factor is knocked out, knocked down or overexpressed (GEO study)

Genes (367):
ABLIM3, ACAN, ACOT1, ACP5, ADAMTSL2, ADCY4, ADGRA2, ADGRD1, ADGRE1, ADGRF5, ADGRL4, ADH1A, ADH7, ADTRP, AFAP1L1, AFAP1L2, AGMO, AIF1, ALB, ALDH1A1, ALOX5AP, ANG, ANPEP, APOD, APOE,
ARHGDIB, ARHGEF15, ARRB1, ASPA, ATP10D, AVPR1A, BACE2, BASP1, BICC1, BMP4, BMP6, BMX, C1GALT1, C1QA, C1QB, C1QC, C1QTNF7, C2, C3, C4B, CACNA1G, CADPS2, CALML4, CARD10, CASP1,
CCL11, CCL19, CCL5, CCL8, CD14, CD163, CD24, CD274, CD34, CD48, CD52, CD53, CD55, CD68, CD74, CDC42EP2, CHST1, CHST15, CIDEC, CLDN5, CLEC10A, CLEC14A, CLEC1A, CLEC3B, CLEC7A,
CLIC5, CLMP, CMIP, CMTM3, COL4A4, COL8A2, CORO1A, COX7A1, COX8BP, COXFA4L2, CP, CPXM1, CPXM2, CSF1R, CTSK, CTSS, CXCL10, CXCL16, CXCL9, CYBB, CYGB, CYP2E1, CYTL1, DAB2, DCN,
DLL1, DPEP1, DPT, EBF2, ECSCR, EFEMP1, EGFL7, EGFLAM, EMCN, EMILIN2, ENPP3, ENTPD2, EPS8, FAM107A, FAP, FBLN1, FBLN7, FCER1G, FCGR2B, FCGR3A, FERMT3, FEZ1, FGD5, FHL2, FMO1,
FMOD, FOLR2, FXYD5, FXYD6, FYN, G0S2, GALNT15, GATA2, GBP2, GBP3, GBP6, GBP7, GCNT1, GDA, GDF10, GDPD3, GFPT2, GIMAP1, GIMAP4, GOLM1, GP9, GPIHBP1, GPLD1, GPM6B, GPR176,
GPSM3, GPX3, GREM2, GRM3, GVINP1, HAL, HEG1, HEPH, HFE, HHEX, HHIP, HIGD1B, HOPX, HPSE, HS3ST1, HSD11B1, HSPA12B, ICAM1, ICAM2, IDO1, IFI44, IFIH1, IFIT1, IFIT3, IGF1,
IGFBP3, IGFBP6, IGHG1, IGLC2, IL15, IL2RG, IL33, IL5, ILDR2, INMT, IQGAP2, IRF1, IRF6, IRF7, IRGM, ISG15, ISG20, ISL1, ITGB2, ITM2A, ITPR3, JCHAIN, KCNA1, KCNN4, KCNT2,
KCTD12, KLF2, KLF4, KLHL6, KLK10, KLK8, KRT79, LAMC3, LBP, LCN2, LCP1, LGALS3BP, LGALS9, LGI2, LILRB1, LILRB4, LMO2, LPAR1, LPL, LRP4, LRRN4CL, LSR, LST1, LUM, LY6E,
LY86, LYVE1, MAL, MAN1C1, MARCKS, MBP, MEOX2, MLF1, MMP2, MMP3, MMRN2, MNDA, MPEG1, MRC1, MTHFD2, MYL2, MYL3, MYRIP, MYZAP, NAALAD2, NCF4, NHERF2, NID1, NLRC5, NOS3,
NPPA, NRP1, OAS2, OLFML3, PAK3, PCOLCE, PDGFRA, PDK4, PDPN, PECAM1, PENK, PF4, PHLDA1, PLA2G7, PLAC8, PLBD1, PLCG2, PLCXD3, PLSCR4, PNP, PODN, PODXL, PON1, PPBP, PRG4,
PROCR, PRSS12, PSMB10, PSMB9, PTGER4, PTGS1, PTHLH, PTPRB, PTPRC, PTPRR, RAMP2, RAPH1, RASA3, RASD1, RASIP1, RBP7, RETN, RFTN1, RGS10, RGS17, RHPN2, RNASE4, RNF125, RSAD2, RTP4,
S1PR1, SAA3P, SAMD12, SCARA5, SCN7A, SDF2L1, SELP, SEMA3G, SERPINF1, SERPING1, SFRP1, SFRP4, SHANK3, SHE, SHISA3, SLC28A2, SLC43A3, SLCO2A1, SLPI, SMOC2, SNCG, SNED1, SORCS2, SOX17, SOX18,
SPP1, SRGN, SRPX, STAB1, STAP2, STEAP4, STMN2, SULT1A1, SVEP1, TAL1, TEK, TGFBI, THY1, TIE1, TIMP1, TIPE2, TMEM100, TMEM119, TMEM176A, TMEM176B, TMEM204, TMEM88, TNFSF13B, TRIL, TRIM2,
TSC22D3, TSPAN11, TWIST2, TYROBP, UBD, UCP1, UGT1A10, UNC45B, UNC93B1, USP18, VIPR2, VIT, VWF, WASF1, WNT5A, XAF1, XDH

Experiment: SRF KO MOUSE GSE34545 CREEDSID GENE 2884 UP
